CPC005 PC3 6H-indirubin-3-oxime-10.0
Homo sapiens, Enrichr library LINCS L1000 Chem Pert

Set type: genes differentially expressed after treatment with a drug or compound
Resource: https://clue.io/

Up-regulated or higher (16):
ADH5 APOC4 ASGR2 ASRGL1 C2CD5 CCR1 CDH3 DKFZP434A062 FGA GAR1 ITGB2 NOS3 RETREG2 SEC22B ZWILCH ZWINT

Down-regulated or lower (31):
- ADAM28 (ADAM metallopeptidase domain 28)
- AKAP13 (A-kinase anchoring protein 13)
- AKT3 (AKT serine/threonine kinase 3)
- ANGEL2 (angel homolog 2)
- ANK2 (ankyrin 2)
- ARL3 (ARF like GTPase 3)
- ARMH3 (armadillo like helical domain containing 3)
- ASGR1 (asialoglycoprotein receptor 1)
- BABAM2 (BRISC and BRCA1 A complex member 2)
- BCAT1 (branched chain amino acid transaminase 1)
- CDKL3 (cyclin dependent kinase like 3)
- CHIC2 (cysteine rich hydrophobic domain 2)
- CREM (cAMP responsive element modulator)
- DDR1 (discoidin domain receptor tyrosine kinase 1)
- EHD1 (EH domain containing 1)
- EHD3 (EH domain containing 3)
- F11R (F11 receptor)
- GABRR2 (gamma-aminobutyric acid type A receptor subunit rho2)
- IFT74 (intraflagellar transport 74)
- IGFBP1 (insulin like growth factor binding protein 1)
- OXCT1 (3-oxoacid CoA-transferase 1)
- PPP1R17 (protein phosphatase 1 regulatory subunit 17)
- PRR5 (proline rich 5)
- SLC19A4P (solute carrier family 19 member 4, pseudogene)
- SNHG20 (small nucleolar RNA host gene 20)
- TFDP1 (transcription factor Dp-1)
- TNFRSF21 (TNF receptor superfamily member 21)
- TUBB6 (tubulin beta 6 class V)
- WASF3 (WASP family member 3)
- WASHC4 (WASH complex subunit 4)
- XK (X-linked Kx blood group antigen, Kell and VPS13A binding protein)
